# Fusidic acid_NCI-H23

Organism: Homo sapiens
Source: Harmonizome dataset Tahoe Therapeutics Tahoe 100M Perturbation Atlas
Set type: drug perturbation
Association: gene-drug perturbation associations by differential expression of gene following drug perturbation
Measurement: gene expression by RNA-seq

Fusidic acid perturbation in NCI-H23 cell line (Tahoe Therapeutics)

Increased expression (100):
- HNRNPA2B1 (heterogeneous nuclear ribonucleoprotein A2/B1)
- KPNA4 (karyopherin subunit alpha 4)
- GRAMD1B (GRAM domain containing 1B)
- AKAP12 (A-kinase anchoring protein 12)
- HERC4 (HECT and RLD domain containing E3 ubiquitin protein ligase 4)
- HSP90AB1 (heat shock protein 90 alpha family class B member 1)
- EEF1A1 (eukaryotic translation elongation factor 1 alpha 1)
- HIVEP2 (HIVEP zinc finger 2)
- ERRFI1 (ERBB receptor feedback inhibitor 1)
- TPM3 (tropomyosin 3)
- MYH9 (myosin heavy chain 9)
- MCL1 (MCL1 apoptosis regulator, BCL2 family member)
- COPA (coat protein complex I subunit alpha)
- ZCCHC7 (zinc finger CCHC-type containing 7)
- HSPA5 (heat shock protein family A (Hsp70) member 5)
- GBE1 (1,4-alpha-glucan branching enzyme 1)
- ELL2 (elongation factor for RNA polymerase II 2)
- HSPA8 (heat shock protein family A (Hsp70) member 8)
- TXNRD1 (thioredoxin reductase 1)
- SFPQ (splicing factor proline and glutamine rich)
- ATP11A (ATPase phospholipid transporting 11A)
- ITGB1 (integrin subunit beta 1)
- VMP1 (vacuole membrane protein 1)
- BNIP3L (BCL2 interacting protein 3 like)
- DOCK5 (dedicator of cytokinesis 5)
- INTS6 (integrator complex subunit 6)
- UBR4 (ubiquitin protein ligase E3 component n-recognin 4)
- CLTC (clathrin heavy chain)
- HNRNPU (heterogeneous nuclear ribonucleoprotein U)
- CAPRIN2 (caprin family member 2)
- PPP6R3 (protein phosphatase 6 regulatory subunit 3)
- FMNL2 (formin like 2)
- USP9X (ubiquitin specific peptidase 9 X-linked)
- EEF2 (eukaryotic translation elongation factor 2)
- CSNK1A1 (casein kinase 1 alpha 1)
- YAP1 (Yes1 associated transcriptional regulator)
- TRIO (trio Rho guanine nucleotide exchange factor)
- WNK1 (WNK lysine deficient protein kinase 1)
- HOMER1 (homer scaffold protein 1)
- ATP13A3 (ATPase 13A3)
- DNAJC5 (DnaJ heat shock protein family (Hsp40) member C5)
- DSPP (dentin sialophosphoprotein)
- PDLIM5 (PDZ and LIM domain 5)
- ZSWIM6 (zinc finger SWIM-type containing 6)
- SND1 (staphylococcal nuclease and tudor domain containing 1)
- TMEM41B (transmembrane protein 41B)
- GNAI3 (G protein subunit alpha i3)
- HNRNPA1 (heterogeneous nuclear ribonucleoprotein A1)
- ANKRD36 (ankyrin repeat domain 36)
- RPL3 (ribosomal protein L3)
- NPM1 (nucleophosmin 1)
- KLF7 (KLF transcription factor 7)
- SNAP25 (synaptosome associated protein 25)
- THSD4 (thrombospondin type 1 domain containing 4)
- NRG1 (neuregulin 1)
- ADAR (adenosine deaminase RNA specific)
- GFPT1 (glutamine--fructose-6-phosphate transaminase 1)
- SPAG9 (sperm associated antigen 9)
- ATF6 (activating transcription factor 6)
- ACTN1 (actinin alpha 1)
- NR4A3 (nuclear receptor subfamily 4 group A member 3)
- RPL41 (ribosomal protein L41)
- STAT3 (signal transducer and activator of transcription 3)
- CRIM1 (cysteine rich transmembrane BMP regulator 1)
- ZFC3H1 (zinc finger C3H1-type containing)
- TRIP12 (thyroid hormone receptor interactor 12)
- CD164 (CD164 molecule)
- WWTR1 (WW domain containing transcription regulator 1)
- EIF2AK2 (eukaryotic translation initiation factor 2 alpha kinase 2)
- PDE10A (phosphodiesterase 10A)
- TLN1 (talin 1)
- GOLGB1 (golgin B1)
- PTPN12 (protein tyrosine phosphatase non-receptor type 12)
- SPTAN1 (spectrin alpha, non-erythrocytic 1)
- HYOU1 (hypoxia up-regulated 1)
- PRPF8 (pre-mRNA processing factor 8)
- DCAF8 (DDB1 and CUL4 associated factor 8)
- SPTBN1 (spectrin beta, non-erythrocytic 1)
- WDR26 (WD repeat domain 26)
- SEC31A (SEC31 homolog A, COPII component)
- ZNF638 (zinc finger protein 638)
- PRKCE (protein kinase C epsilon)
- RNF145 (ring finger protein 145)
- OGT (O-linked N-acetylglucosamine (GlcNAc) transferase)
- SMURF2 (SMAD specific E3 ubiquitin protein ligase 2)
- PKM (pyruvate kinase M1/2)
- WWOX (WW domain containing oxidoreductase)
- YBX3 (Y-box binding protein 3)
- ANO6 (anoctamin 6)
- PRELID2 (PRELI domain containing 2)
- RALGAPB (Ral GTPase activating protein non-catalytic subunit beta)
- NFAT5 (nuclear factor of activated T cells 5)
- TIPARP (TCDD inducible poly(ADP-ribose) polymerase)
- BIRC3 (baculoviral IAP repeat containing 3)
- CNOT1 (CCR4-NOT transcription complex subunit 1)
- HUWE1 (HECT, UBA and WWE domain containing E3 ubiquitin protein ligase 1)
- SLC2A3 (solute carrier family 2 member 3)
- MDGA2 (MAM domain containing glycosylphosphatidylinositol anchor 2)
- UBE2D3 (ubiquitin conjugating enzyme E2 D3)
- EIF4G3 (eukaryotic translation initiation factor 4 gamma 3)

Decreased expression (100):
- GAPDH (glyceraldehyde-3-phosphate dehydrogenase)
- TMSB10 (thymosin beta 10)
- PTMA (prothymosin alpha)
- TFPI2 (tissue factor pathway inhibitor 2)
- VIM (vimentin)
- EGR1 (early growth response 1)
- RPS15 (ribosomal protein S15)
- MT2A (metallothionein 2A)
- HLA-B (major histocompatibility complex, class I, B)
- RPLP1 (ribosomal protein lateral stalk subunit P1)
- RPL35A (ribosomal protein L35a)
- ERO1A (endoplasmic reticulum oxidoreductase 1 alpha)
- TANC2 (tetratricopeptide repeat, ankyrin repeat and coiled-coil containing 2)
- RPS29 (ribosomal protein S29)
- ATP5F1B (ATP synthase F1 subunit beta)
- MYL12A (myosin light chain 12A)
- NCOA7 (nuclear receptor coactivator 7)
- RPL19 (ribosomal protein L19)
- RPS21 (ribosomal protein S21)
- RPS19 (ribosomal protein S19)
- RPL38 (ribosomal protein L38)
- FTL (ferritin light chain)
- TPI1 (triosephosphate isomerase 1)
- ACTG1 (actin gamma 1)
- RPL12 (ribosomal protein L12)
- RPL37 (ribosomal protein L37)
- RYR3 (ryanodine receptor 3)
- RPL5 (ribosomal protein L5)
- RPL23 (ribosomal protein L23)
- MYL12B (myosin light chain 12B)
- RPL8 (ribosomal protein L8)
- CCND1 (cyclin D1)
- RPS10 (ribosomal protein S10)
- S100A10 (S100 calcium binding protein A10)
- DEK (DEK proto-oncogene)
- LDHB (lactate dehydrogenase B)
- RPL34 (ribosomal protein L34)
- ZMYND8 (zinc finger MYND-type containing 8)
- RPS27 (ribosomal protein S27)
- RPS8 (ribosomal protein S8)
- RPL32 (ribosomal protein L32)
- SEPTIN7 (septin 7)
- RPS6 (ribosomal protein S6)
- IGF2 (insulin like growth factor 2)
- RPL31 (ribosomal protein L31)
- RPL36 (ribosomal protein L36)
- RPL11 (ribosomal protein L11)
- GNAS (GNAS complex locus)
- CAVIN1 (caveolae associated protein 1)
- ZBTB20 (zinc finger and BTB domain containing 20)
- OSMR (oncostatin M receptor)
- YWHAB (tyrosine 3-monooxygenase/tryptophan 5-monooxygenase activation protein beta)
- IMMP2L (inner mitochondrial membrane peptidase subunit 2)
- CAPZA1 (capping actin protein of muscle Z-line subunit alpha 1)
- ATRX (ATRX chromatin remodeler)
- MTHFD1L (methylenetetrahydrofolate dehydrogenase (NADP+ dependent) 1 like)
- S100A6 (S100 calcium binding protein A6)
- RPL37A (ribosomal protein L37a)
- VDAC1 (voltage dependent anion channel 1)
- TM4SF1 (transmembrane 4 L six family member 1)
- NUCKS1 (nuclear casein kinase and cyclin dependent kinase substrate 1)
- RPL9 (ribosomal protein L9)
- MAP3K2 (mitogen-activated protein kinase kinase kinase 2)
- TUBA1B (tubulin alpha 1b)
- BASP1 (brain abundant membrane attached signal protein 1)
- RPS14 (ribosomal protein S14)
- EIF5B (eukaryotic translation initiation factor 5B)
- STC1 (stanniocalcin 1)
- RPLP2 (ribosomal protein lateral stalk subunit P2)
- TPM4 (tropomyosin 4)
- RTN4 (reticulon 4)
- TOP2A (DNA topoisomerase II alpha)
- LRRFIP1 (LRR binding FLII interacting protein 1)
- RPL36A (ribosomal protein L36a)
- PNISR (PNN interacting serine and arginine rich protein)
- CCT4 (chaperonin containing TCP1 subunit 4)
- PHLDB2 (pleckstrin homology like domain family B member 2)
- FMN1 (formin 1)
- RPL28 (ribosomal protein L28)
- KPNB1 (karyopherin subunit beta 1)
- NACA (nascent polypeptide associated complex subunit alpha)
- IER3 (immediate early response 3)
- RPLP0 (ribosomal protein lateral stalk subunit P0)
- MARCKS (myristoylated alanine rich protein kinase C substrate)
- ANKRD12 (ankyrin repeat domain 12)
- CHCHD2 (coiled-coil-helix-coiled-coil-helix domain containing 2)
- HSP90AA1 (heat shock protein 90 alpha family class A member 1)
- HMGA1 (high mobility group AT-hook 1)
- PABPC1 (poly(A) binding protein cytoplasmic 1)
- RPS24 (ribosomal protein S24)
- UBE2V1 (ubiquitin conjugating enzyme E2 V1)
- TUBB4B (tubulin beta 4B class IVb)
- BMPR2 (bone morphogenetic protein receptor type 2)
- RPS25 (ribosomal protein S25)
- PHF21A (PHD finger protein 21A)
- ENOSF1 (enolase superfamily member 1)
- RPS23 (ribosomal protein S23)
- PFN1 (profilin 1)
- EML4 (EMAP like 4)
- BSG (basigin (Ok blood group))
